# IL17C

Organism: Homo sapiens
Source: Harmonizome dataset LINCS L1000 CMAP CRISPR Knockout Consensus Signatures
Set type: gene perturbation
Association: gene-gene associations by differential expression of gene A following perturbation of gene B
Measurement: gene expression by L1000 assay

interleukin 17C. The protein encoded by this gene is a T cell-derived cytokine that shares the sequence similarity with IL17. This cytokine was reported to stimulate the release of tumor necrosis factor alpha and interleukin 1 beta from a monocytic cell line. The expression of this cytokine was found to be restricted to activated T cells. [provided by RefSeq, Jul 2008] (NCBI Entrez Gene Database, 27189)

Increased expression (250):
ANXA3, MET, SCGB2A1, AMIGO2, EPCAM, IFI27, GPRC5A, AREG, XIC, TNFSF10, DKK1, SNHG32, SLPI, TNFRSF10B, METRN, S100P, HMOX1, SERPINA1, AKR1C3, PTK2, SLC1A1, GNAS, TMEM243, SLC7A11, CEACAM6,
COL5A2, STXBP2, PLSCR3, FILIP1L, FKBP14, FBN2, SCGB1D2, FTH1, IFIT1, ZMAT3, LMO2, AK1, TNFRSF12A, ARPC1B, TRIM22, EIF2S3, IFIT3, PNN, CTTN, FOLR1, RBMS1, CFB, MECOM, IER5, MALL,
MYO6, KLK10, G0S2, BST2, APOA1, ISG15, GSTP1, LAMB3, MYO5C, MYRF, ZNF91, LOX, PRSS23, ATP6V1G1, LYPD1, VEGFA, TENT5A, UBE2H, DUSP4, CHAC1, DMTF1, CDC20, CLDN1, CRK, ANXA4,
ZKSCAN1, AGR2, SERPINH1, MYOF, PLK2, FHL2, NEAT1, TSPAN8, ACTA2, PLAAT3, COL11A1, TWSG1, DNAJA1, MXRA5, IFI44L, NXN, DNAJA3, OXTR, LAMB1, CLIC5, SCGB2A2, MSX1, CCNG1, GPX7, ISLR,
IL1A, EGFL6, HSPA4L, PRNP, ASS1, PAWR, LRRFIP1, IFI6, SFRP4, RANBP9, LRRC1, CDKN1A, HSPA5, CRIP1, PMAIP1, CCN2, ABAT, CLIC3, MYC, DOCK9, TNNC1, KRT7, SLC2A5, GRAMD2B, KLK5,
TAF10, BCAT1, LEPROT, YAP1, ZBED2, ABLIM1, KRT18, MSLN, EIF5B, MFAP5, TMBIM1, SLC39A4, JUP, MMP11, ZNF281, EDNRA, SLC38A1, FIS1, OSBPL9, RUNX1T1, SOX4, ITPR3, ZBTB38, OSR2, PENK,
DUSP6, PPA1, EIF6, JAK1, OSMR, ZC3HAV1, WSB1, RRAGA, NT5E, MBNL2, ITGB4, LAMC2, APOA2, IFITM3, ERGIC2, KANK1, CLDN4, LBH, TM4SF1, TRIM16, SULT1A1, MIR22HG, EIF2S2, ORM1, TOM1L1,
GOLM1, CD55, PODXL, SEMA3C, NEDD4, ARHGEF12, SERPINB5, KDM6A, RNF103, GPC3, ITGA6, RSL1D1, CFI, PERP, MMP10, GASK1B, ANTXR1, OGN, SERPINA5, RC3H2, CSRP1, CDC42SE1, ZNF83, CP, IQCK,
TAF1D, KRT17, GJA1, MORC4, SLCO1B3, TPM4, SCEL, CST1, GABRP, RAB9A, ZBTB35, DUSP14, UBXN7, ANO1, B4GALT1, LRP4, MMP13, BCL6, PLCE1, ETNK1, SORL1, EYA2, MS4A3, CAPRIN1, DNAJC2,
TMEM185B, CNTN1, CAV2, CAV1, ARPC5L, CDH11, SLC2A1, PSMB8, RSRP1, ADGRG2, BTG3, CDC14B, SCNN1A, PTPN13, COL5A1, XAF1, TIMP3, C1orf116, ZFP36, KLHL41, CUX1, IRF7, INHBA, GALNT6, ZNF195

Decreased expression (250):
RPS4Y1, WDR7, IGFBP5, CD36, PRKAR2B, JCHAIN, CLCA1, NPTX2, CXCL14, PDE2A, KDM5D, MCOLN1, TFF3, CXCL12, CEP15, CDCA4, TMEM158, MAP7, DNASE1L3, NUSAP1, SNX10, ATP8A1, MMP12, IKBKE, OLFM4,
MYH11, TFF1, CHGB, DCXR, NIBAN1, GUCY2C, SNCA, AKT3, DPYD, GREM1, NTS, PFKL, LSM5, FGF13, BEX1, SPINK5, HS2ST1, MAP3K5, SNAP25, OLFM1, HS3ST2, DCK, SLC6A8, FGL2, STMN2,
TUBB2A, A2M, CD40, BIRC5, BCL11A, WFDC1, NSF, RRM2, MYB, GLOD4, NCAM1, GPNMB, TYRP1, COPS7A, MUC2, PRKACB, G3BP1, AGTR1, DLK1, RNASE6, NFASC, PLA2G2A, DNAJC6, ZEB2, MEN1,
RPA3, ENO2, RNF167, INSM1, QDPR, SV2A, SORBS2, SRGN, TAGLN3, RTN1, ADH1B, FABP7, FGFR3, PLK1, MCF2L, CALML3, DNMT3B, INA, SYT1, VSNL1, FABP5, ACADM, SOX10, C1orf115, MT1X,
CREBL2, GALC, REG1B, TARP, SLC25A11, PRKDC, PTPRN2, SERPINI1, PLN, RRS1, MYBL2, KRT1, DUT, NANOG, SATB2, KIF1B, CADM1, TMEM176A, ABHD6, SYNGR3, DHCR24, CD8A, MARCKS, LXN, PPP3CB,
ADAMDEC1, PBX3, LSP1, ARHGEF40, WNT5B, CD209, INSIG1, RSBN1, CRYM, MCM5, MYCN, GAPDH, ANPEP, HACL2, TTLL12, CCL21, DOCK10, PRIM1, SYN1, EPHB6, NDRG2, NETO2, NELL2, HLA-DPA1, ZG16,
GAL, TBX3, SUSD4, AURKB, FECH, LCP1, ITGAE, STAB1, PCSK1, GGH, ANP32E, ATP6V0A1, PKIA, BASP1, CA4, TRPM4, REG1A, LEPR, HCRT, MAN1C1, BEX3, CD84, NES, NPTX1, ATP8B4,
SORBS1, STAU2, FAM234B, GCG, KIF15, SLC27A2, SSBP3, PKM, PIGN, IKZF1, C1QA, BLM, ALPL, PCP4, FCMR, ELOVL6, CEACAM7, DEFA5, DCT, CD3E, FST, GATM, KLRB1, CIDEA, CREB3L2,
TM7SF2, CPB1, LEFTY1, TMEM38B, ARMCX1, RNF128, POLD2, LORICRIN, CHST1, CLEC10A, CEP170, PIMREG, AKR7A3, ATP6V1B2, TERF1, TNFRSF17, CCR5, DEFA6, UQCRC1, C7, FCGBP, TRIB2, HOXC6, NREP, SPINK4,
RASAL1, XYLT1, OCA2, ABHD10, MDFIC, CRABP1, PTBP2, JAG1, MAMLD1, HYOU1, MMD, SUZ12, IRF2, CYP2A6, HSD3B2, ARB2A, CXCL5, ARHGAP15, SLAMF8, FKBP5, SLC47A1, CCNF, GNG11, TMX4, HLA-DQA1

Link: https://ncbi.nlm.nih.gov/gene/27189
